# CRCGN012_HEPG2_24H:H01

Organism: Homo sapiens
Source: Harmonizome dataset Carcinogenome Chemical Perturbation Carcinogenicity Signatures
Set type: small molecule perturbation
Association: gene-small molecule perturbation associations by differential expression of gene following small molecule perturbation
Measurement: gene expression by L1000 assay

1-amino-2-methylanthraquinone 39.6 um perturbation at 24 h in HEPG2 (Carcinogenome)

Increased expression (53):
PRR15L, TXNRD1, UGDH, RAP1GAP, SMARCD2, ABCC5, MTHFD2, CDC45, PCK2, ABHD4, CYCS, CIAO3, MVP, ABCB6, GSTZ1, CDK6, ZFP36, MLLT11, HSD17B11, STK10, BACE2, AARS1, SPDEF, CSK, HMOX1,
STAP2, DUSP6, GNAI1, NR1H2, ZMIZ1, PYGL, ABHD6, EVL, SRC, LPGAT1, ATP1B1, NFKBIA, ETFB, LOC124907782, ATP1A4, EIF4EBP1, CBR1, FGL1, ID2, DDIT4, TWF2, KEAP1, TFF3, PRKCD, GRB14,
EHHADH, CCDC92, ANKZF1

Decreased expression (33):
- SLC35F2 (solute carrier family 35 member F2)
- LDHD (lactate dehydrogenase D)
- CCNB2 (cyclin B2)
- GNAS (GNAS complex locus)
- ALDOC (aldolase, fructose-bisphosphate C)
- MAPK13 (mitogen-activated protein kinase 13)
- CDC20 (cell division cycle 20)
- DHRS7 (dehydrogenase/reductase 7)
- RAI14 (retinoic acid induced 14)
- PDLIM1 (PDZ and LIM domain 1)
- HMGCS1 (3-hydroxy-3-methylglutaryl-CoA synthase 1)
- PGAM4 (phosphoglycerate mutase family member 4)
- TUBB6 (tubulin beta 6 class V)
- PEG10 (paternally expressed 10)
- BIRC2 (baculoviral IAP repeat containing 2)
- MAP7 (microtubule associated protein 7)
- CRELD2 (CRELD disulfide isomerase 2)
- SPAG4 (sperm associated antigen 4)
- TOMM34 (translocase of outer mitochondrial membrane 34)
- CCNB1 (cyclin B1)
- PPY (pancreatic polypeptide)
- CDK1 (cyclin dependent kinase 1)
- NUCB2 (nucleobindin 2)
- PCDH8 (protocadherin 8)
- KCNN2 (potassium calcium-activated channel subfamily N member 2)
- LOC124900388 (uncharacterized LOC124900388)
- POLE2 (DNA polymerase epsilon 2, accessory subunit)
- EIF5 (eukaryotic translation initiation factor 5)
- BNIP3 (BCL2 interacting protein 3)
- JMJD6 (jumonji domain containing 6, arginine demethylase and lysine hydroxylase)
- HMGCR (3-hydroxy-3-methylglutaryl-CoA reductase)
- PNMA8A (PNMA family member 8A)
- PRPF4 (pre-mRNA splicing tri-snRNP complex factor PRPF4)
